Gene list: SLK
Species: Homo sapiens
Database: Harmonizome dataset CM4AI KOLF21J CRISPRi Gene Perturbation Atlas
Description: STE20-like kinase.  (NCBI Entrez Gene Database, 9748)
Set type: gene perturbation
Association: gene-gene perturbation associations by differential expression of gene A following perturbation of gene B
Measurement: gene expression by RNA-seq

Increased expression (230):
ANAPC2, ATP10B, SCT, CORO1A, SPATC1, PADI4, DUSP15, FLT3LG, CFAP61, KCNH4, SCIMP, PIK3C2G, PZP, NME8, IL40, F13A1, B9D2, C16orf54, GAL3ST4, BRICD5, ZBTB16, SLC5A7, FCN3, SLC5A8, FAM167B,
BTN1A1, LILRA6, ERN2, GPR151, OR52A5, PLIN4, CYP2E1, HCRTR1, PDLIM7, TRIM17, MUC6, SNRPA1, TGM4, PTGER4, RPL3L, TNS4, LCN15, CA10, PSCA, TTLL8, TREML1, CRYGB, DRP2, GALR2, SNPH,
GJB3, CSMD3, MYCT1, CD300A, XCL1, ARSA, RFPL2, NRROS, CA9, ATOH7, RPS21-DT, SIM1, FIMP1, RSPH4A, ABCC11, TMPRSS6, PROX2, IQCF1, BDKRB2, WNT16, RASD1, GPX2, YIPF7, OTOG, LOC124902436,
H3C13, TMEM238L, TMEM225B, FNDC11, RTL9, PGGHG, EIF2S3B, TMOD1, HAO2, IMPG1, ARMCX5-GPRASP2, TNFRSF17, PTGDR2, CLDN2, ACTL10, ACTL8, TMEM229B, ZNF99, SLC22A14, TMPRSS11D, INHBA, VSX2, AGT, CATSPER3, F5,
GATA1, SLC22A1, MMD2, PABPC1L2B, WIPF1, MS4A13, MIP, GZMM, LRIT3, LILRA4, ITIH6, PAGE4, TAPBPL, ANKRD55, TCEA3, HAMP, FERMT3, KCNK7, KCNK2, TMEM132D, CCL25, PRH2, LRRC43, PHOSPHO1, ZNF541,
TBPL2, SOSTDC1, SPATA32, DND1, SLC14A1, CRYBA1, CDH19, SPINK9, MAB21L2, POU2AF1, C2CD4D, TAS2R50, CXCR2, NUPR1, ETNPPL, MAMDC4, LYG2, GPR12, ALOXE3, VWA7, MROH7, LRRC15, PRR35, OR13A1, ACSM1,
CCNI2, IL17B, AOC1, ADRA2A, WDR19, SNAP91, ASCL3, IRX4, PITX3, EYA4, SNAI2, RIIAD1, NPB, LHX1, EPHB3, PDK4, ZNF804A, CFAP53, OXER1, DNAH6, PRAM1, EFCC1, SLA, MT1M, TSPAN19,
SERPINB8, RTN4RL1, PRCD, FAM151A, GBX2, AZU1, TEX29, ADAM20, PPP1R3D, ST18, DRC1, UROS, ISM1, TBKBP1, ZNF2, STXBP3, PDGFRA, MFN2, RPGRIP1L, CER1, TPI1, TUBB, MYO5B, RPLP2, CDK4,
USP24, DGAT2, KGD4, PLK4, HMGCR, USP16, ACTB, CDK14, LYRM1, ZNF618, ATF2, RAP2B, MGAT5B, LYRM4, P2RX5, ZDHHC4, NARS1, BCAP31, STK11IP, GOT2, PUS1, GALNT14, RPL22, OAZ1, UHRF1,
KCNMA1, ZDHHC12, RPL27, SNRPG, MYL9

Decreased expression (118):
CPEB1, PIGO, CDKN3, ACBD4, CHFR, ZNF283, CFTR, SYK, BCL2L2, TGFA, SYNE2, ROBO3, TMPRSS9, SP3, GNB3, IGSF11, CD247, ERICH5, STK32A, APOBEC3F, EME1, ATXN2, TIMM23B, NLE1, CFAP161,
PLCD3, CCDC81, ZNF225, NINJ2, NUDT4B, CHGA, PVALEF, ZDHHC1, ALPK2, GLRA3, KIAA2012, SAXO5, TCEAL1, BCAN, TNNI1, CRB3, IFIT2, TRIM68, CXCL17, PIWIL4, NYAP1, PLCXD3, CDKL4, SLC5A9, ARMC5,
GPR162, NBPF10, CHRNB2, MASP2, TNFRSF25, GRID2IP, CEL, JSRP1, NRM, ARL9, GABRR2, NTF4, FGF16, FBRS, RBPJL, CNDP1, TMEM50B, TMEM182, RAB3D, DRAXIN, NBPF20, SMOX, SLC25A13, RNF31, RCBTB1,
CAVIN4, BCDIN3D, PDIK1L, DCPS, NDUFS1, SMARCC1, GDPD2, ZDHHC19, SYNC, ZNF211, CDK6, WDR70, VAV2, EIF3C, OSBPL6, PRKAG1, NIBAN1, DRC9, CHM, NUP98, ESRP1, OSBPL8, PLEC, TSNARE1, IDH3B,
PHLPP1, RNF169, SPTSSB, METTL17, CD58, HEMK1, MATN1, H2BC5, TMEM106B, MYO6, GK5, PGS1, AMFR, MAP7, POLR2J3, GAA, DNAJC25, EPN1
